# NSC-697923

Organism: Homo sapiens
Source: Harmonizome dataset LINCS L1000 CMAP Chemical Perturbation Consensus Signatures
Set type: small molecule perturbation
Association: gene-small molecule associations by differential expression of gene following small molecule perturbation
Measurement: gene expression by L1000 assay

Increased expression (4):
- MAMLD1 (mastermind like domain containing 1)
- CDC20 (cell division cycle 20)
- ID2 (inhibitor of DNA binding 2)
- STAP2 (signal transducing adaptor family member 2)

Decreased expression (2):
NFKBIE ZNF292
